Organism: Mus musculus
Source: KnockTF
Method: differential expression after knockdown or knockout of a transcription factor or cofactor; direction is not given

Most changed genes, in the source's order (500):
Mybphl, Pvalb, Myl4, Lrtm1, Psca, Tnnt1, Aldh1l1, Nap1l5, Cfd, Sln, Alox5, Slc22a1, Krt8, Arhgap9, Fgf7, Irx5, Nrn1, Slc17a7, Scn4b, Pigh, Gdnf, Stard10, Clcnkb, Tnnc2, Vgll2,
Fgfrl1, H19, Skap2, Irx3, Rhox5, Atp2a1, Igsf1, Bdh1, Tnnt3, Sort1, Tnni2, Masp1, H2-Q6, Gstp2, Pigz, Scgb1c1, Myh4, Cds1, Adamtsl5, Ppbp, Ppp1r1b, Egf, Slc40a1, Tmem108, Pygl,
Rhou, Ybx3, Hoxc6, Epdr1, Cacna1h, Dnd1, Xlr4a, Hcn2, Spsb4, A330102I10Rik, Usp18, Mylpf, Spon2, Cnksr1, Rom1, Nt5dc2, Tpm2, Fbp2, Fstl4, Rgs6, Camk2b, Dcp1b, Arhgef11, Dhdh, H2-Q5,
Cyfip2, Magix, Arhgap24, Pdlim4, Sypl2, Fkbp11, Sdf2l1, Kcnj14, Snai3, Ttll1, Eef1a1, Stab1, Plcd3, Hspb8, Atp6v0e2, Cp, Fgf16, Iah1, Nt5e, Ripk4, Sdc4, Zbtb16, Cdh16, Tcf15, Pi16,
H2-Aa, Ush1c, Cdkn2c, Hic1, Baiap2l1, Chad, Rab33a, Gdf10, Maged2, Ano10, Wfdc1, 4833412C05Rik, Bckdha, Tmc7, Retnla, Thbd, Dok4, AI593442, Fmr1nb, Golm1, Tmod4, Tfrc, Gcnt1, Rpl3l, Bmi1,
2310001H17Rik, Insl6, Fxyd6, Cited4, Dkk3, Pacsin1, Klk1b26, Srpra, Gpx3, Fbxo27, Cited2, Hyal1, Tbrg4, Tceal7, Igf2bp2, Ankrd37, Ccnd2, Rps6kl1, Mcf2l, Cd1d1, Slc6a6, Chac1, Efna1, Sox18, Ppp3cc,
Abcc9, Rin3, Aph1a, Nherf2, Ca14, Nhsl1, Bhlhb9, Sox4, Cd276, Scd4, 6430548M08Rik, Prps2, Tef, Arpp21, Igfbp5, Trim54, Tpd52, Mt2, Ptgds, Lmf1, Cd59a, Trf, Slc4a3, Ahrr, Wnk2,
Sh3bgr, Rhobtb1, Calr, Gpd1, Nppa, Gipc2, Lrrc8a, Csdc2, Lmcd1, Pdia4, Ly6c1, Adamts19, Cib3, Npr3, Aldh1b1, Cidea, Ipo13, Bmal1, Cx3cl1, Tpmt, Gpr137, Snx24, Gstm4, Ftcd, Adam23,
Aldh1l2, Itgb6, Bckdhb, Hopx, Slc2a1, Pgm5, Crybg3, Adra1a, Krt222, As3mt, Ndufb2, Tchhl1, Bcl2l11, Shmt1, Chrm2, St6gal1, Rsad2, Lrrc10, Abtb3, Podxl, Cmtm7, Scin, Cd34, Cmbl, Fgf5,
Ret, Stk39, Rrad, Agtr1a, Rorb, S100a13, Kcnd2, Mthfd2, Tbcel, Ier3, Golim4, Six1, S100a10, Cyba, Gyg1, Tuba8, Auh, Irx2, Itgb1bp2, Acadsb, Extl2, Nipa1, Myh10, Igf1r, Inhba,
Fhl1, Cyp2e1, Creg1, Sox13, Actg2, Gzmm, Klk8, Gp5, Enpp4, Exoc7, Slc25a39, Plk2, Mras, Stx11, Htatip2, P2ry1, Ppargc1a, Lzts2, Napepld, Pabir2, Drd2, Palm, Gp9, Hamp, Treml1,
Timp4, Nlrx1, Gtf3c1, Tmem106c, Slc22a4, Dgat1, Cuedc1, Dnajb5, Rmnd1, Sgcb, Pou4f1, Smarcd3, Rcan1, Nt5c, C1qtnf2, Mov10l1, Slc41a3, Hebp1, Lrrc8d, Fign, Slc38a5, Ppfibp1, Slc9a2, Smoc1, Lgi2,
Gng11, Huwe1, Slit2, G0s2, Tmem100, Rapgefl1, Ncam1, Fgl2, Pcdh17, Mrpl20, Rgs12, Ramp2, Dpysl3, Synpo2l, Zfp579, Cntn5, Myot, Bin1, Ndufb9, Ogfrl1, Eif4ebp1, Dusp4, Wsb1, Hba-a1, Eln,
Glul, Gdf15, Vasn, Efnb1, Plp1, Ephb4, Gsg1l, Ctnnal1, Per2, Ndufb5, Aarsd1, Phactr1, Acy3, Clec3b, Mrpl37, Tinagl1, Gsta4, 1110038F14Rik, Cd248, Pcolce2, Myh14, Cachd1, Sema3b, Ubxn1, Mycbpap,
Lrrc51, Mgll, Rgs7bp, Fzd7, Osbp2, Spata20, Tmem116, Tceal8, Aldoa, Acat1, Coq10a, Grk5, Thop1, St3gal5, Mypn, Hip1r, Rasl10a, Pitpnm1, Myh7, Stxbp1, Slc28a2, Tcf21, Flna, Psma8, Vps26b,
Pnrc2, Lbh, Sirt3, Lrp11, Pcbd1, Cul7, Ltc4s, Flnb, Tst, Snx8, Clic1, Cln6, Ftl1, Lama5, Insc, Socs2, Ky, Gpx8, Arc, Atxn2l, Stk40, Shroom3, Slc25a36, Tmem97, Plod1,
Pnck, Ostm1, Mad2l1bp, Cideb, Enpp6, Slc6a13, Tmem82, Krt18, Exoc4, Cdc42ep1, Pcdhb20, Mgmt, Fmod, Tsc22d1, Foxj2, Cspg4, Mrps27, En2, Cd82, Prkaa2, Ccl21a, Fah, Xdh, Crocc, Ddah2,
Gnptg, Lyz2, Nfkb2, Asb11, Tox3, Eif1b, Zfhx3, Slc13a4, Zfp30, Ca11, Pin4, Anxa5, Rpa1, Sox7, Arpc2, Echdc3, Mtap, Slc1a1, Polg, Mpv17, Nudt5, Cenpb, Scyl1, Hpn, Ube2z,
Ckm, Meox2, Terc, Bex4, Pmpcb, Nap1l3, Kcne1, Sox17, Myl7, Rps6ka4, Id1, Aplnr, Icam2, Pdk2, Tspan12, Nid2, Islr2, Gpc3, Nrbf2, Slc37a4, Aqp1, Ifrd2, Slc44a1, Tagln2, Prkab2,
Fam107a, Gprasp1, Pfkp, Prrx1, Klhl34, Slc6a8, Ier5l, Pygo2, Rarg, Pitpnm2, Map3k6, Zfp106, Ednra, Lsm3, Rbp7, Rlf, Rnaseh2b, Sipa1l1, Mrpl39, Klhl18, Ppargc1b, Ulk3, Rasgrp3, Snta1, AW011738

Perturbed factor: Dnmt3b (DataSet_11_205)
